# EX229_KATO III

Organism: Homo sapiens
Source: Harmonizome dataset Tahoe Therapeutics Tahoe 100M Perturbation Atlas
Set type: drug perturbation
Association: gene-drug perturbation associations by differential expression of gene following drug perturbation
Measurement: gene expression by RNA-seq

EX229 perturbation in KATO III cell line (Tahoe Therapeutics)

Increased expression (100):
- HSPA5 (heat shock protein family A (Hsp70) member 5)
- HSP90B1 (heat shock protein 90 beta family member 1)
- HSP90AA1 (heat shock protein 90 alpha family class A member 1)
- TPT1 (tumor protein, translationally-controlled 1)
- LMO7 (LIM domain 7)
- FTL (ferritin light chain)
- HSP90AB1 (heat shock protein 90 alpha family class B member 1)
- EIF1 (eukaryotic translation initiation factor 1)
- RPL23 (ribosomal protein L23)
- HNRNPA2B1 (heterogeneous nuclear ribonucleoprotein A2/B1)
- EMP1 (epithelial membrane protein 1)
- ANXA2 (annexin A2)
- FGFR2 (fibroblast growth factor receptor 2)
- PPP1R15A (protein phosphatase 1 regulatory subunit 15A)
- ANXA1 (annexin A1)
- GAPDH (glyceraldehyde-3-phosphate dehydrogenase)
- MBNL2 (muscleblind like splicing regulator 2)
- AREG (amphiregulin)
- APLP2 (amyloid beta precursor like protein 2)
- ENO1 (enolase 1)
- ITGA6 (integrin subunit alpha 6)
- DSPP (dentin sialophosphoprotein)
- RPS6 (ribosomal protein S6)
- CALM2 (calmodulin 2)
- PDIA3 (protein disulfide isomerase family A member 3)
- SPTBN1 (spectrin beta, non-erythrocytic 1)
- AKAP13 (A-kinase anchoring protein 13)
- GCLC (glutamate-cysteine ligase catalytic subunit)
- CANX (calnexin)
- TM4SF1 (transmembrane 4 L six family member 1)
- B2M (beta-2-microglobulin)
- P4HB (prolyl 4-hydroxylase subunit beta)
- RPS8 (ribosomal protein S8)
- ASPH (aspartate beta-hydroxylase)
- HSPD1 (heat shock protein family D (Hsp60) member 1)
- ZSWIM6 (zinc finger SWIM-type containing 6)
- GOLGB1 (golgin B1)
- RPS12 (ribosomal protein S12)
- KLHL29 (kelch like family member 29)
- GFPT1 (glutamine--fructose-6-phosphate transaminase 1)
- RPLP1 (ribosomal protein lateral stalk subunit P1)
- MORF4L2 (mortality factor 4 like 2)
- GOLGA4 (golgin A4)
- RPS19 (ribosomal protein S19)
- HSPA8 (heat shock protein family A (Hsp70) member 8)
- NPM1 (nucleophosmin 1)
- IFI27 (interferon alpha inducible protein 27)
- EXT1 (exostosin glycosyltransferase 1)
- RPL35A (ribosomal protein L35a)
- NCEH1 (neutral cholesterol ester hydrolase 1)
- RAB7A (RAB7A, member RAS oncogene family)
- KLF5 (KLF transcription factor 5)
- SEPTIN9 (septin 9)
- LRRFIP1 (LRR binding FLII interacting protein 1)
- TMSB10 (thymosin beta 10)
- HNRNPA1 (heterogeneous nuclear ribonucleoprotein A1)
- HLA-A (major histocompatibility complex, class I, A)
- AHNAK (AHNAK nucleoprotein)
- HNRNPU (heterogeneous nuclear ribonucleoprotein U)
- CTNNB1 (catenin beta 1)
- SMAD3 (SMAD family member 3)
- SQSTM1 (sequestosome 1)
- MYOF (myoferlin)
- DSTN (destrin, actin depolymerizing factor)
- MYH9 (myosin heavy chain 9)
- RPS25 (ribosomal protein S25)
- GARS1 (glycyl-tRNA synthetase 1)
- SLC38A1 (solute carrier family 38 member 1)
- RPL26 (ribosomal protein L26)
- PTMA (prothymosin alpha)
- HSPA9 (heat shock protein family A (Hsp70) member 9)
- FNIP1 (folliculin interacting protein 1)
- ATXN1 (ataxin 1)
- RPS3 (ribosomal protein S3)
- EZR (ezrin)
- RPL38 (ribosomal protein L38)
- SPTAN1 (spectrin alpha, non-erythrocytic 1)
- TOP1 (DNA topoisomerase I)
- RPL34 (ribosomal protein L34)
- EEPD1 (endonuclease/exonuclease/phosphatase family domain containing 1)
- CALR (calreticulin)
- RPL18 (ribosomal protein L18)
- EEF1A1 (eukaryotic translation elongation factor 1 alpha 1)
- PDIA4 (protein disulfide isomerase family A member 4)
- INTS6 (integrator complex subunit 6)
- PLEC (plectin)
- RPL7 (ribosomal protein L7)
- RPL19 (ribosomal protein L19)
- SERPINB1 (serpin family B member 1)
- RPS17 (ribosomal protein S17)
- SGMS2 (sphingomyelin synthase 2)
- SEC31A (SEC31 homolog A, COPII component)
- DNAJC3 (DnaJ heat shock protein family (Hsp40) member C3)
- VMP1 (vacuole membrane protein 1)
- RASEF (RAS and EF-hand domain containing)
- COPB2 (coat protein complex I subunit beta 2)
- RPS27 (ribosomal protein S27)
- CLTC (clathrin heavy chain)
- SEL1L (SEL1L adaptor subunit of SYVN1 ubiquitin ligase)
- FAM135A (family with sequence similarity 135 member A)

Decreased expression (100):
- NPSR1 (neuropeptide S receptor 1)
- CEACAM5 (CEA cell adhesion molecule 5)
- HSD17B12 (hydroxysteroid 17-beta dehydrogenase 12)
- MAML2 (mastermind like transcriptional coactivator 2)
- SAMD12 (sterile alpha motif domain containing 12)
- CEACAM6 (CEA cell adhesion molecule 6)
- GPRC5A (G protein-coupled receptor class C group 5 member A)
- POTEF (POTE ankyrin domain family member F)
- ACACA (acetyl-CoA carboxylase alpha)
- SCD (stearoyl-CoA desaturase)
- ATF7IP2 (activating transcription factor 7 interacting protein 2)
- ITGB4 (integrin subunit beta 4)
- HMGCS1 (3-hydroxy-3-methylglutaryl-CoA synthase 1)
- ACTG1 (actin gamma 1)
- FLNB (filamin B)
- CEMIP (cell migration inducing hyaluronidase 1)
- H1-0 (H1.0 linker histone)
- FDFT1 (farnesyl-diphosphate farnesyltransferase 1)
- ACSS2 (acyl-CoA synthetase short chain family member 2)
- KRT8 (keratin 8)
- S100A6 (S100 calcium binding protein A6)
- MSI2 (musashi RNA binding protein 2)
- PRSS3 (serine protease 3)
- TMEM123 (transmembrane protein 123)
- DLG1 (discs large MAGUK scaffold protein 1)
- MECOM (MDS1 and EVI1 complex locus)
- INSIG1 (insulin induced gene 1)
- ETV6 (ETS variant transcription factor 6)
- VEGFA (vascular endothelial growth factor A)
- KRT7 (keratin 7)
- ZFP36L2 (ZFP36 like 2 zinc finger CCCH-type)
- WWC1 (WW and C2 domain containing 1)
- PHF14 (PHD finger protein 14)
- PPARG (peroxisome proliferator activated receptor gamma)
- CD46 (CD46 molecule)
- TAX1BP1 (Tax1 binding protein 1)
- ZMYND8 (zinc finger MYND-type containing 8)
- PRKCA (protein kinase C alpha)
- KLK10 (kallikrein related peptidase 10)
- FAT1 (FAT atypical cadherin 1)
- LYZ (lysozyme)
- GMDS (GDP-mannose 4,6-dehydratase)
- PLEKHA5 (pleckstrin homology domain containing A5)
- LPP (LIM domain containing preferred translocation partner in lipoma)
- TNIK (TRAF2 and NCK interacting kinase)
- ACSL3 (acyl-CoA synthetase long chain family member 3)
- FASN (fatty acid synthase)
- TRPS1 (transcriptional repressor GATA binding 1)
- RNF213 (ring finger protein 213)
- CLDN7 (claudin 7)
- MUC17 (mucin 17, cell surface associated)
- KRT17 (keratin 17)
- EPB41L1 (erythrocyte membrane protein band 4.1 like 1)
- CEACAM1 (CEA cell adhesion molecule 1)
- EIF4G3 (eukaryotic translation initiation factor 4 gamma 3)
- TANC1 (tetratricopeptide repeat, ankyrin repeat and coiled-coil containing 1)
- MUC1 (mucin 1, cell surface associated)
- TCF12 (transcription factor 12)
- SLC6A14 (solute carrier family 6 member 14)
- SPINT2 (serine peptidase inhibitor, Kunitz type 2)
- GPX2 (glutathione peroxidase 2)
- AHR (aryl hydrocarbon receptor)
- SRPK2 (SRSF protein kinase 2)
- ITFG1 (integrin alpha FG-GAP repeat containing 1)
- NF1 (neurofibromin 1)
- DENND1A (DENN domain containing 1A)
- PIAS1 (protein inhibitor of activated STAT 1)
- RAB6A (RAB6A, member RAS oncogene family)
- UGGT2 (UDP-glucose glycoprotein glucosyltransferase 2)
- AUTS2 (activator of transcription and developmental regulator AUTS2)
- CCNL1 (cyclin L1)
- ZMYM2 (zinc finger MYM-type containing 2)
- THOC2 (THO complex subunit 2)
- RAD51B (RAD51 paralog B)
- SLC2A1 (solute carrier family 2 member 1)
- EPSTI1 (epithelial stromal interaction 1)
- MTHFD1L (methylenetetrahydrofolate dehydrogenase (NADP+ dependent) 1 like)
- CNKSR3 (CNKSR family member 3)
- NR6A1 (nuclear receptor subfamily 6 group A member 1)
- WARS1 (tryptophanyl-tRNA synthetase 1)
- MSMO1 (methylsterol monooxygenase 1)
- ELF3 (E74 like ETS transcription factor 3)
- RNF43 (ring finger protein 43)
- DGKH (diacylglycerol kinase eta)
- WDR45B (WD repeat domain 45B)
- APOL6 (apolipoprotein L6)
- AOPEP (aminopeptidase O (putative))
- SULF2 (sulfatase 2)
- NCOR2 (nuclear receptor corepressor 2)
- ANXA4 (annexin A4)
- KLHL24 (kelch like family member 24)
- ZBTB20 (zinc finger and BTB domain containing 20)
- ARHGAP6 (Rho GTPase activating protein 6)
- TNRC6B (trinucleotide repeat containing adaptor 6B)
- PHIP (PHIP subunit of CUL4-Ring ligase complex)
- TBL1XR1 (TBL1X/Y related 1)
- LAMA5 (laminin subunit alpha 5)
- MTUS1 (microtubule associated scaffold protein 1)
- CASK (calcium/calmodulin dependent serine protein kinase)
- LPIN1 (lipin 1)
